Organism: Homo sapiens
Source: Enrichr library LINCS L1000 Chem Pert
Set type: genes differentially expressed after treatment with a drug or compound
Resource: https://clue.io/

Up-regulated or higher (64):
- ALDOC (aldolase, fructose-bisphosphate C)
- PRKAG2 (protein kinase AMP-activated non-catalytic subunit gamma 2)
- CEP76 (centrosomal protein 76)
- GAR1 (GAR1 ribonucleoprotein)
- GRID2 (glutamate ionotropic receptor delta type subunit 2)
- GYG2 (glycogenin 2)
- SOX11 (SRY-box transcription factor 11)
- NPHS2 (NPHS2 stomatin family member, podocin)
- C2CD5 (C2 calcium dependent domain containing 5)
- CASP10 (caspase 10)
- CDHR1 (cadherin related family member 1)
- FERMT2 (FERM domain containing kindlin 2)
- CPS1-IT1 (CPS1 intronic transcript 1)
- EIF2B3 (eukaryotic translation initiation factor 2B subunit gamma)
- UBQLN2 (ubiquilin 2)
- CEBPD (CCAAT enhancer binding protein delta)
- TCERG1 (transcription elongation regulator 1)
- COL8A2 (collagen type VIII alpha 2 chain)
- ZNHIT3 (zinc finger HIT-type containing 3)
- APOBEC3G (apolipoprotein B mRNA editing enzyme catalytic subunit 3G)
- FAM131B (family with sequence similarity 131 member B)
- GABRA4 (gamma-aminobutyric acid type A receptor subunit alpha4)
- RHOV (ras homolog family member V)
- PODNL1 (podocan like 1)
- NPHS1 (NPHS1 adhesion molecule, nephrin)
- CAPN6 (calpain 6)
- ASRGL1 (asparaginase and isoaspartyl peptidase 1)
- RPS6KA1 (ribosomal protein S6 kinase A1)
- ADH5 (alcohol dehydrogenase 5 (class III), chi polypeptide)
- CCL25 (C-C motif chemokine ligand 25)
- EPOR (erythropoietin receptor)
- ERBB3 (erb-b2 receptor tyrosine kinase 3)
- STOML2 (stomatin like 2)
- BUB1 (BUB1 mitotic checkpoint serine/threonine kinase)
- CD3G (CD3 gamma subunit of T-cell receptor complex)
- INTS3 (integrator complex subunit 3)
- CLDN7 (claudin 7)
- KIF2A (kinesin family member 2A)
- HADH (hydroxyacyl-CoA dehydrogenase)
- FBXL12 (F-box and leucine rich repeat protein 12)
- DDX60 (DExD/H-box helicase 60)
- HSPD1 (heat shock protein family D (Hsp60) member 1)
- MVB12B (multivesicular body subunit 12B)
- CCDC106 (coiled-coil domain containing 106)
- HSD17B11 (hydroxysteroid 17-beta dehydrogenase 11)
- SNAP25 (synaptosome associated protein 25)
- TESK1 (testis associated actin remodelling kinase 1)
- ADCY2 (adenylate cyclase 2)
- DNAH9 (dynein axonemal heavy chain 9)
- KAZN (kazrin, periplakin interacting protein)
- ASMT (acetylserotonin O-methyltransferase)
- BCL2L14 (BCL2 like 14)
- AZI2 (5-azacytidine induced 2)
- JPT2 (Jupiter microtubule associated homolog 2)
- ASS1 (argininosuccinate synthase 1)
- CCL18 (C-C motif chemokine ligand 18)
- ZNF787 (zinc finger protein 787)
- BCAT2 (branched chain amino acid transaminase 2)
- ERLIN1 (ER lipid raft associated 1)
- FAXDC2 (fatty acid hydroxylase domain containing 2)
- CDC42 (cell division cycle 42)
- JUN (Jun proto-oncogene, AP-1 transcription factor subunit)
- GYS1 (glycogen synthase 1)
- GOLGA2 (golgin A2)

Down-regulated or lower (48):
ADAP1, ADRA1A, APBA1, APMAP, ASB4, ATP6V0E1, BAD, BBS4, BSPRY, CCHCR1, CCNC, CD86, CD8A, CDC14B, CEBPZ, COPS7B, COPS8, CPN2, CPOX, CTSE, CYP51A1, DCAF8, DNAI2, DNAJB4, ENPP1,
ETF1, EYA2, FSD1, GCLC, H2BC8, HLA-DRA, IL13RA1, IL16, IL21R, JADE2, KCNK15, LOC440434, LOC440792, NPAS1, NREP, NTRK2, PAPPA2, PLEKHH3, QKI, STK39, TBC1D15, TMEM109, TMEM230

Gene list: CPC006 LOVO 6H-BRD-K10705233-40.0
